Set: BRD-A54927599_-666_HT29_6.0_h_10.0_um
Species: Homo sapiens
Database: Harmonizome dataset LINCS L1000 CMAP Signatures of Differentially Expressed Genes for Small Molecules
Set type: small molecule perturbation
Association: gene-small molecule associations by differential expression of gene following small molecule perturbation
Measurement: gene expression by L1000 assay

Increased expression (77):
- 1060P11.3
- ALCAM (activated leukocyte cell adhesion molecule)
- ANXA3 (annexin A3)
- BASP1 (brain abundant membrane attached signal protein 1)
- BMP2 (bone morphogenetic protein 2)
- CAB39 (calcium binding protein 39)
- CALML3 (calmodulin like 3)
- CAPG (capping actin protein, gelsolin like)
- CD24 (CD24 molecule)
- CD58 (CD58 molecule)
- CDKN1A (cyclin dependent kinase inhibitor 1A)
- CLU (clusterin)
- CRCT1 (cysteine rich C-terminal 1)
- CST1 (cystatin SN)
- DSC2 (desmocollin 2)
- DSG3 (desmoglein 3)
- DSP (desmoplakin)
- DUSP14 (dual specificity phosphatase 14)
- ECM1 (extracellular matrix protein 1)
- EMP1 (epithelial membrane protein 1)
- F2RL1 (F2R like trypsin receptor 1)
- F3 (coagulation factor III, tissue factor)
- FABP5 (fatty acid binding protein 5)
- FBN2 (fibrillin 2)
- FGFBP1 (fibroblast growth factor binding protein 1)
- FHL2 (four and a half LIM domains 2)
- FILIP1L (filamin A interacting protein 1 like)
- FOSL1 (FOS like 1, AP-1 transcription factor subunit)
- GGH (gamma-glutamyl hydrolase)
- HBEGF (heparin binding EGF like growth factor)
- HMGCS1 (3-hydroxy-3-methylglutaryl-CoA synthase 1)
- HOPX (HOP homeobox)
- IGFBP7 (insulin like growth factor binding protein 7)
- JUN (Jun proto-oncogene, AP-1 transcription factor subunit)
- KLF6 (KLF transcription factor 6)
- KLK10 (kallikrein related peptidase 10)
- KRT16 (keratin 16)
- KRT17 (keratin 17)
- KRT6A (keratin 6A)
- KRT6B (keratin 6B)
- LDLR (low density lipoprotein receptor)
- LY6D (lymphocyte antigen 6 family member D)
- LYPD3 (LY6/PLAUR domain containing 3)
- MAST2 (microtubule associated serine/threonine kinase 2)
- MICAL2 (microtubule associated monooxygenase, calponin and LIM domain containing 2)
- MXRA7 (matrix remodeling associated 7)
- NELL2 (neural EGFL like 2)
- PALLD (palladin, cytoskeletal associated protein)
- PHLDA1 (pleckstrin homology like domain family A member 1)
- PI3 (peptidase inhibitor 3)
- PKP1 (plakophilin 1)
- PLAU (plasminogen activator, urokinase)
- PLAUR (plasminogen activator, urokinase receptor)
- PMEPA1 (prostate transmembrane protein, androgen induced 1)
- PPARD (peroxisome proliferator activated receptor delta)
- PPP2CB (protein phosphatase 2 catalytic subunit beta)
- PRSS23 (serine protease 23)
- PRSS3 (serine protease 3)
- RBP1 (retinol binding protein 1)
- RELB (RELB proto-oncogene, NF-kB subunit)
- RHOD (ras homolog family member D)
- RNF167 (ring finger protein 167)
- S100A14 (S100 calcium binding protein A14)
- S100A2 (S100 calcium binding protein A2)
- SERPINB2 (serpin family B member 2)
- SFN (stratifin)
- SLC7A11 (solute carrier family 7 member 11)
- SPRR1A (small proline rich protein 1A)
- SPRR1B (small proline rich protein 1B)
- SPRR2B (small proline rich protein 2B)
- SPRR3 (small proline rich protein 3)
- TACSTD2 (tumor associated calcium signal transducer 2)
- TNFRSF12A (TNF receptor superfamily member 12A)
- TPM1 (tropomyosin 1)
- TSC22D2 (TSC22 domain family member 2)
- TUBB2A (tubulin beta 2A class IIa)
- UGCG (UDP-glucose ceramide glucosyltransferase)

Decreased expression (33):
TRIM2, ASRGL1, NEFH, SMARCA2, LUM, MCOLN1, SCNN1A, HNMT, NDNF, ACTA2, RNASET2, BHLHE41, ARHGEF3, PLPP3, PIK3R1, PTGIS, HOXA10, SLC39A8, TOX3, PIK3C2B, TNS3, ADH1B, ETV5, FBLN1, PDGFRA,
PEG10, TFPI, GAS1, MYRF, ATP6V1A, SRC, RAP1GAP, SRGN
